Eplerenone_A-427
Homo sapiens, Harmonizome dataset Tahoe Therapeutics Tahoe 100M Perturbation Atlas

Eplerenone perturbation in A-427 cell line (Tahoe Therapeutics)

Set type: drug perturbation
Association: gene-drug perturbation associations by differential expression of gene following drug perturbation
Measurement: gene expression by RNA-seq

Increased expression (100):
HSP90AA1 HMGA2 EHBP1 POTEF SEMA3C YAP1 DST HSP90AB1 ERC1 PABPC1 MARCHF4 CCN2 CMIP RERE EIF4G1 IGF2BP3 NLGN1 ASPH EEF2 SEMA3A MKI67 CRIM1 UAP1 PCDH7 EEF1A1
SLC7A11 BRD2 AKAP12 INTS6 NFAT5 PITPNC1 SCD ZSWIM6 ACTG1 NHSL1 CALR RAPGEF6 HDGF BPTF MACF1 LPP ERO1A WNK1 AGAP1 ROBO2 EGR1 ANKRD17 RAB10 DIP2B EXOC4
TPM3 ZCCHC7 NUP98 SRRM2 SOS1 CSNK1A1 KDM2A PPP6R3 PTGES3 TAF15 SRGAP1 SPTBN1 VMP1 ZNF804A HUWE1 ANXA1 MSRB3 PCBP2 SYT1 BIRC6 DTNA HNRNPA1 RAB7A CUX1 TAS2R14
JMJD1C TGM2 WDPCP BNIP3L EIF4G3 RASAL2 EFNA5 LRBA RCOR1 PHACTR4 HSPA9 HSPA8 SPATS2 ADIPOR2 P4HB DOCK1 DENND1A TAOK1 NCAPD2 PACS1 OSBPL8 LRRC23 ATP11A UBE2E2 SRBD1

Decreased expression (100):
- TMSB10 (thymosin beta 10)
- AREG (amphiregulin)
- RPS19 (ribosomal protein S19)
- RPL35A (ribosomal protein L35a)
- RPLP2 (ribosomal protein lateral stalk subunit P2)
- MYL12B (myosin light chain 12B)
- TPT1 (tumor protein, translationally-controlled 1)
- PDE4D (phosphodiesterase 4D)
- MGAT4C (MGAT4 family member C)
- VIM (vimentin)
- RPS27A (ribosomal protein S27a)
- RPL19 (ribosomal protein L19)
- RPS12 (ribosomal protein S12)
- RPL26 (ribosomal protein L26)
- RPL34 (ribosomal protein L34)
- ERBB4 (erb-b2 receptor tyrosine kinase 4)
- RPL37A (ribosomal protein L37a)
- CNRIP1 (cannabinoid receptor interacting protein 1)
- RPS21 (ribosomal protein S21)
- RPL12 (ribosomal protein L12)
- GAPDH (glyceraldehyde-3-phosphate dehydrogenase)
- RPS29 (ribosomal protein S29)
- RPLP1 (ribosomal protein lateral stalk subunit P1)
- RPL23 (ribosomal protein L23)
- RPS8 (ribosomal protein S8)
- RPL11 (ribosomal protein L11)
- ERRFI1 (ERBB receptor feedback inhibitor 1)
- RPS3 (ribosomal protein S3)
- ZNF217 (zinc finger protein 217)
- RPS23 (ribosomal protein S23)
- RPS24 (ribosomal protein S24)
- RPS27 (ribosomal protein S27)
- RPS16 (ribosomal protein S16)
- FTL (ferritin light chain)
- RPL38 (ribosomal protein L38)
- EIF1 (eukaryotic translation initiation factor 1)
- RPL5 (ribosomal protein L5)
- RPS6 (ribosomal protein S6)
- RPL32 (ribosomal protein L32)
- RPL27 (ribosomal protein L27)
- RPL9 (ribosomal protein L9)
- RPL17-C18orf32 (RPL17-C18orf32 readthrough)
- RPS15 (ribosomal protein S15)
- TNPO1 (transportin 1)
- EGLN1 (egl-9 family hypoxia inducible factor 1)
- RPL36 (ribosomal protein L36)
- NEK7 (NIMA related kinase 7)
- BCHE (butyrylcholinesterase)
- RPS5 (ribosomal protein S5)
- RPS11 (ribosomal protein S11)
- XPO1 (exportin 1)
- RPS14 (ribosomal protein S14)
- RPS20 (ribosomal protein S20)
- RPL37 (ribosomal protein L37)
- RPL31 (ribosomal protein L31)
- RPL36A (ribosomal protein L36a)
- MARCHF6 (membrane associated ring-CH-type finger 6)
- RBM25 (RNA binding motif protein 25)
- RPS13 (ribosomal protein S13)
- MYL12A (myosin light chain 12A)
- RPL13A (ribosomal protein L13a)
- MTAP (methylthioadenosine phosphorylase)
- RSF1 (remodeling and spacing factor 1)
- NAP1L1 (nucleosome assembly protein 1 like 1)
- IFIH1 (interferon induced with helicase C domain 1)
- CRISPLD1 (cysteine rich secretory protein LCCL domain containing 1)
- HMGA1 (high mobility group AT-hook 1)
- RPS25 (ribosomal protein S25)
- PREPL (prolyl endopeptidase like)
- RPLP0 (ribosomal protein lateral stalk subunit P0)
- RPS2 (ribosomal protein S2)
- SERF2 (small EDRK-rich factor 2)
- VCL (vinculin)
- GASK1B (golgi associated kinase 1B)
- CLDN1 (claudin 1)
- FEZ2 (fasciculation and elongation protein zeta 2)
- KDM3A (lysine demethylase 3A)
- RPS10 (ribosomal protein S10)
- TWSG1 (twisted gastrulation BMP signaling modulator 1)
- PIK3CA (phosphatidylinositol-4,5-bisphosphate 3-kinase catalytic subunit alpha)
- KLHL24 (kelch like family member 24)
- UBL5 (ubiquitin like 5)
- TMEM41B (transmembrane protein 41B)
- BTG3 (BTG anti-proliferation factor 3)
- PSIP1 (PC4 and SRSF1 interacting protein 1)
- ADGRG6 (adhesion G protein-coupled receptor G6)
- CPOX (coproporphyrinogen oxidase)
- TMEM123 (transmembrane protein 123)
- SLC25A36 (solute carrier family 25 member 36)
- TIGAR (TP53 induced glycolysis regulatory phosphatase)
- RACK1 (receptor for activated C kinase 1)
- MXI1 (MAX interactor 1, dimerization protein)
- RPL35 (ribosomal protein L35)
- RPL30 (ribosomal protein L30)
- CCDC14 (coiled-coil domain containing 14)
- ZFAND6 (zinc finger AN1-type containing 6)
- PPP2CA (protein phosphatase 2 catalytic subunit alpha)
- IMMT (inner membrane mitochondrial protein)
- S100A9 (S100 calcium binding protein A9)
- RPS4X (ribosomal protein S4 X-linked)
